Organism: Mus musculus
Source: Enrichr library RNAseq Automatic GEO Signatures Mouse
Set type: genes differentially expressed between conditions of a GEO RNA-seq study

Up-regulated or higher (250):
Aamp, Acd, Acp4, Acp7, Actg1, Adgrg1, Agmat, Agpat4, AI413582, Aldh1b1, Aldoa, Angptl6, Ankrd2, Antkmt, Anxa11, Ap5s1, Apbb1, Aprt, Arhgap8, Atn1, Atox1, Atp5mc1, Atp5me, B3galt4, Bax,
Birc7, C1qc, C1qtnf5, Ca5a, Cadm4, Capn12, Cby1, Ccdc12, Ccdc142, Ccdc24, Ccs, Cd164l2, Cdc34, Cdh23, Cdhr4, Cela1, Chga, Cisd3, Commd5, Cops9, Cryl1, Ctdnep1, Ctsd, Cx3cl1, Derl3,
Dipk1b, Dlec1, Dnajb5, Dpp3, Drap1, Drc12, Dusp2, E2f4, Eif3k, Eno1, Nbl1, Esrra, Etv4, Eya2, Fam131a, Fam43b, Fibcd1, Fkbp2, Flad1, Flnc, Ftl1, Fxyd6, Fzd10, Fzr1, G6pc3,
Gcgr, Gchfr, Gfus, Gm10293, Gm12070, Gm13123, Gm13882, Gm21981, Gm21988, Gm4332, Gm4691, Gnas, Gnb2, Gpr108, Grina, Gstp1, Has1, Hoxb6, Hspb1, Il34, Itga11, Itpkc, Kcnj11, Khk, Kif24,
Lamtor2, Lgals1, Lsp1, Macroh2a1, Manbal, Mcrip1, Med29, Meis3, Mettl24, Mfng, Mid1-ps1, Miga2, Mpv17l2, Mrpl23-ps1, Mt2, Mt3, Myo15b, Myo18b, Naprt, Ncln, Ndufa11, Ndufb8, Ndufv1, Nodal, Npm3,
Nr2c2ap, Nxph3, Nxph4, Oaz1, Olfm2, P2rx2, Pagr1a, Pcdha8, Pcdhga8, Pdgfb, Pef1, Pemt, Pex14, Pgam2, Ggt1, Pla2g2f, Pmvk, Pnck, Podxl2, Pold2, Prkcsh, Prss22, Psenen, Psma7, Psmb3,
Psmd4, Ptgds, Ptprn, Pus1, Pym1, Rabggta, Rac3, Rad9a, Ramp3, Rgs14, Rnh1, Ror2, RP24-116C19.5, Rpl10-ps3, Rpl11, Rpl13, Rpl14, Rpl15-ps6, Rpl17-ps10, Rpl18, Rpl28, Rpl28-ps1, Rpl29, Rpl34, Rpl35,
Rpl37a, Rpl41, Rpl7a, Rpl8, Rplp0, Rpp25l, Rps12-ps3, Rps14, Rps23-ps1, Rps28, Rps29, Rps8, Rps9, Rpsa-ps10, Rtf2, Rtl8c, S1pr4, Scube1, Sema4b, Sema4f, Serhl, Sgsm3, Shisa4, Sirt3, Slc30a3,
Slc39a3, Slc41a3, Slc5a5, Slc7a4, Smpd5, Snx8, Spryd3, Srm, Sstr2, Sstr5, Stx1a, Sult4a1, Svop, Taldo1, Tbl3, Tecr, Tmem109, Tmem115, Tmem119, Tmem132e, Tmem174, Tmem179, Tmem198, Tmem205, Tmem59l,
Tmem88, Tmem91, Tomm40, Tsc22d4, Tst, Ttll12, Tuba1b, Tubb3, Twf2, Tyrobp, Uba52rt, Ubb, Ubb-ps, Ubc, Ubxn11, Uqcrh-ps2, Usf1, Vill, Wdr38, Wfikkn2, Wnt7b, Zc3h3, Zfp593os, Zfp853, Zfpl1

Down-regulated or lower (250):
Hsf3, Cftr, Zfp418, Otud4, Gm28438, Zfp709, AC132444.6, Zc3h6, Htr2b, Zfp971, Igsf6, Pign, Zfp268, Gm42669, Lrch2, Trim30a, Gm4482, Gm16353, Gm11407, Gp6, Pcdhb21, Gm20637, F5, Slc28a3, Lpar6,
Zfp605, Zbed6, Gm10288, Zfp994, Smg1, Zfp300, mt-Atp8, Pate2, Tent2, Zfp280c, Zfp976, Cmah, 9930111J21Rik2, Stap1, Mid1, Zfp977, Cox20, Zfp810, Mtf2, Mysm1, Ifi44, Luc7l2, Gm7420, Hdx, Npat,
Gm42785, Erdr1x, Zfp97, Eif2s3y, Gm9392, Tut4, Zfp182, G2e3, Zfp945, Prc1, Axdnd1, mt-Nd4l, Zfp944, Zmat1, Pcdhga6, Zfp458, Ccr1, Gm21244, Zfp40, Gm10705, Gm14326, 1700109H08Rik, Zfp937, Zfp781a, Zfp267,
Zcchc7, BC005561, Nox4, Polq, Iigp1, Gvin2, Ttc14, Bahd1, Zfp518a, Gm16503, Gm21680, Vmn1r58, Gm7353, GM13225, Gm21092, Rs1, Ccbe1, Uggt2, Gm37515, Gm14305, Lrif1, Mme, Akap17b, Malt1, GM21962,
Gm8956, Gm7599, Prl2c3, Gimap4, Mmp8, Nopchap1, Veph1, Cspp1, Catspere2, Akr1c14, Zfp970, Zfp81, Ddx4, Ifi209, Ifi204, GM21833, F8, Cep295, Ints6l, Adgre4, Itga8, Osgepl1, Zfp1007, Gm44578, Trpm7,
Ifit3, A330044P14RIK, Lpp, Syt14, Zgrf1, Gm12879, GM21897, 4833420G17Rik, Ints2, Gm17132, Ccr2, Pigm, Gm42718, Nbeal1, Cep95, Cdh19, Slc16a4, Rnpc3, RP24-77E13.4, Zfp738, Mdfic2, Btla, Sacs, Gm14150, Gm43498,
Resf1, Fbxw23, Phf20l1, Gm5431, Gm17131, Zfp808, Grik2, GM20425, Paxbp1, 2700099C18Rik, Cxcr2, Wdr17, Tia1, Naaladl2, Brwd1, Hmgb1-ps7, Gm37102, Cd63-ps, Ccdc39, Cp, Gm42927, Mdm4, Gm1980, Gm14584, Ccnl1,
Kdm6a, Hadhb-ps, Zfp292, Gm5141, Gm14410, Nktr, Pcdha9, Atp11b, Plk4, Lin28b, AI987944, Zfp995, Pwwp3b, Gbp4, Rps12-ps4, Timd2, mt-Co2, Gm44715, Zfp955b, Potefam3d, Ifi203, Nek1, Gm28437, Bicd1, Slc24a5,
mt-Co1, 5930422O12Rik, Zfp950, Tmem72, Ints6, Gm45038, Gvin4, RP24-364D22.5, Mndal, Or12j5, Scel, Agmo, Zfc3h1, Kif15, Eya4, Gm12966, Crp, 4930518I15Rik, Gm2058, Gm28551, Gm3604, Anxa11, Rbm26, Zfp991, Cbx3-ps6,
Gm14391, Gm43960, Alms1, Gm5316, Gm11408, Cep290, Atr, GM21750, Gm3055, Gbp6, Cd46, Sycp2, Gm13340, Ankrd12, Ccnt2, Slfn8, N4bp2, mt-Cytb, Slfn9, Clk1, Zfp984, Hook1, Zfp26, Gm43540, mt-Nd1

Gene set: Half-Brain Bahd1 70 Weeks GSE132253 1
Study: GSE132253
